Gene set: Understanding Cooperation Tal1 Leukaemia GSE98899 9
Species: Mus musculus
Database: Enrichr library RNAseq Automatic GEO Signatures Mouse
Study: GSE98899
Set type: genes differentially expressed between conditions of a GEO RNA-seq study

Up-regulated or higher (250):
Csf1r, Anp32b, Capza1, Plxnd1, Pld4, Kpnb1, Thbs1, Igsf6, Tacc3, G6pdx, Lyst, Lcp1, Lilrb4b, Skap2, Anxa6, Mcm2, Incenp, Il6ra, Hexa, Knl1, P4hb, Ogfrl1, B4galt5, Adam8, Hk2,
Kif23, Mcmbp, Rangap1, Lsp1, Gns, Gm10182, Morc3, Cd74, Plekha1, Alas1, Dstn, Ly6c2, Eno1, Psap, Ifngr1, Far1, Ahnak, Hells, Tyrobp, Ncf1, Tbc1d8, Cyba, Pak1, Wdfy2, 5031439G07Rik,
Dnmt1, Gsr, Znfx1, Cfp, Cip2a, Ncapg2, Ccnd2, Mtus1, Tubb4b, Siglecf, Chaf1a, Ehbp1l1, Lyz2, Ms4a6c, Erp29, Pgd, Cd44, Gvin3, Irf5, Megf9, Ranbp1, Sh3bp2, Prc1, Ldha, Hmgb2,
Racgap1, Ifngr2, Wdhd1, Mpo, Lpl, Acsl5, Samhd1, Rin3, Atad2, Asah1, Fgd2, Nap1l1, Myo1f, Vsir, Prdx5, Cd300a, Pacsin2, Rpn2, Arhgap11a, Lyn, Cd180, Tpi1, Tfdp1, Gapdh, Anxa1,
Lig1, Fgl2, Atp6v0c, Pfkp, Ssr1, Slfn5, Arid3a, Itgam, Cenpf, Ap1s2, Ncapd2, Spi1, Fasn, Tuba4a, Ncf4, S100a9, Pirb, Fam111a, Inf2, Lrrk2, Eif4a-ps4, Arhgap19, Itgax, Stat1, Scarb1,
Mapkapk3, Lmnb1, Ltf, Grn, Chil3, S100a4, Stt3b, Foxm1, Pa2g4, Irf8, Azin1, Xpo1, Lair1, Atp2b1, Septin11, Mapkapk2, Mpeg1, Pgam1, Dna2, Ngp, Sat1, Cdkn1a, Smc2, Atf6, E2f2,
Dock5, Pprc1, Itpr1, Tuba1c, Adam15, Hyou1, Xdh, Ctsz, Atic, Lilrb4a, Espl1, Rab44, Ncf2, Kif15, Nlrp3, Top2a, Lrp1, Slfn2, Tuba1b, Oas3, Hmgn2, Slc7a1, Atp6v1b2, Dek, Ckap5,
Hsp90b1, S100a8, Gart, Ccr2, Bub1b, Ipo5, Itgb2, Apobr, Shmt2, Prtn3, Notch2, Nfam1, Nlrp1b, Pold1, Plxnc1, Cenpe, Emb, Ctsb, Rrm1, Cyth4, Snx2, Gpi1, Ncapg, Asap1, Ttc7,
Cyrib, Serp1, Rps6ka1, Hspa4, Ucp2, Kif11, Heatr1, Arhgap31, Herpud1, Rpn1, Arrb1, Naip2, Dok3, Vim, Tspoap1, Fanca, Coro1c, Uhrf1, Mcm3, Atp6v1a, Unc93b1, Pkm, Kctd12, Hk3, Agps,
Nin, Hspa5, Timeless, Ran, Id2, Prim1, Napsa, Naip6, Dpy19l1, Sorl1, Ceacam1, Mcm5, Anxa5, Canx, Itpripl2, Ero1a, Arpc1b, Rassf4, Cybb, Lrrc59, Mki67, Ccnb1, Fes, Zdhhc13, Sema4a

Down-regulated or lower (250):
Carns1, Dcaf17, Bcl6, Gvin-ps6, Arpp21, Enah, AC109138.1, Pecam1, Ip6k1, Nxpe3, 2610008E11Rik, Cd247, Slc27a1, Tapt1, Rab3gap1, Mdga1, Thsd1, Arid4b, Gbp8, Cd27, Aak1, Znrf1, Ggt5, Gm12258, Fam78a,
Itga4, Zfp831, Cbx2, Sytl2, Tsc22d1, Kit, Med12l, Cep97, Myb, Dtx3, Clec2d, Slc2a4rg-ps, Erbin, Trgc4, Cep70, Pou2f1, Kdm3a, Septin1, Mylip, Utrn, Tgif1, Slc14a1, Mfng, Katnal1, Ccng2,
Calcoco1, Rbm5, Plekha5, Tspan13, Ypel1, Gpr174, Pcmtd2, Cdk6, Pomt1, Maml3, Tbc1d4, Cd72, Dnah8, Ccnj, Abtb1, Tspan2, Sla2, Zfp644, H2-Q7, Cux1, Ubxn11, Gbp4, Trim16, Desi1, Lck,
Angpt1, Scart2, Ssbp2, Wdr31, Kif21b, Serpini1, Uck1, Pik3ip1, Pitpnc1, Nck2, Ctsw, Ttc3, Chd3, Ing4, Sytl1, Zfp704, Zfta, Patz1, H2-Q5, Ldb1, Spns2, Mettl8, Fam117a, Carmil2, Rasgrp2,
Sgip1, Mxd4, Il10ra, Tcf7, Mycn, Zbtb20, Ikzf2, Stat4, Ulk1, Ankrd13b, Satb1, Kansl1l, Accs, Ablim1, Gramd1a, Myl10, Numa1, Kcna3, Zfp773, Pcmtd1, Hdac7, Pnpla6, Ripor1, Rexo5, Tbc1d10c,
Sytl4, Amer1, Zer1, Jak1, Themis, Trdc, Gse1, Usp11, Rab37, Prkca, Trat1, Cd37, Gga3, Zfp113, Kmt2a, Kdm5b, Tia1, Dynlt1c, Ypel3, Nrip1, Brf1, Gm8113, Slc12a6, Dpp4, Noct,
Usp3, Bahcc1, Igf1r, Acrbp, Sh2d5, Sipa1l1, Msi2, Slc26a11, Tecpr1, Tulp4, Gm17131, Adamts10, Dgke, 4833420G17Rik, Aff3, H2-Ob, Dgka, Zfhx2, Clcf1, Plcg1, Ldlrad4, Tfdp2, Gpc2, Trgc2, AC149090.1,
Dcaf8, Smc4, Cmah, Ift80, Strip2, Dst, Tespa1, Fgf3, Clec2i, Lat, Rapgef3, Ezh1, RP23-281F13.1, Ipcef1, Slc28a2, Csnk1e, Zfp760, Clk1, Mex3a, Gigyf1, Pbxip1, Lztfl1, Ccdc28a, Smo, Neil1,
Nwd1, Plscr4, Peli1, Pisd-ps1, Fam193b, Mthfsd, Pde3b, Adcy6, Trbc1, Trp53inp1, Klhl24, Bcl11b, Arhgap32, Adgrg1, Cd163, Itk, Slc38a6, Ephb6, Arvcf, Akap13, Gbp6, Sestd1, Gbp11, Arid4a, Scai,
Adgrg3, B3galnt2, Mpp4, Ranbp6, Eef2k, Osbpl1a, Sytl3, Als2, Zbtb1, Ago1, Atat1, Cd1d1, Sox4, Scart1, Kbtbd11, Tedc1, Gbp9, Fmo1, Rabgap1l, Ano8, Arhgef18, Homer3, Fbxl20, Me3, Ralgps2
